# Genes Down-Regulated In Genes Changed In HDACi 4B Treated Vs Untreated Friedreich Ataxia Carrier Blood Cells GSE30933

Organism: Mus musculus
Source: Enrichr library HDSigDB Mouse 2021
Set type: gene signatures collected for Huntington's disease research
Resource: https://www.hdinhd.org/

Genes (746):
Mmadhc, Aldh6a1, Naaa, Sec23b, Ctbs, Ccdc43, Fermt3, Adcy7, Mgat4a, Scimp, Psma4, Sgk1, Lsm1, Osbpl1a, Mrpl18, Ralb, Capn1, Bloc1s5, Clec7a, Rgs12, Galk2, Bcl11a, Itpr2, Cep152, Stag2,
Dmac2l, Pilrb2, Mgll, Ctsl, Calml4, Pmp22, Bet1, Insig1, Rps6ka4, Alpl, Maged2, Ier5l, Cenpe, Dlat, Rrp15, Irak1, Blnk, Blvrb, Chchd3, Pgd, Csf3r, Gtf2ird2, Vamp7, Gfm1, Dock1,
Sgk3, Pigk, Mapk6, Mettl1, Ipo13, Anxa2, Ubfd1, Slc35f6, Taf5l, Trak1, Dnaja4, Slc39a9, Mon1b, Myd88, Pum3, Nrp2, Tuba1c, Arsb, Rbx1, Pigw, Slc25a46, Fgd2, Hif1a, Ahrr, Tigar,
Eng, Cct6a, Wac, Polr1c, Nck1, Coa4, Nip7, Mrpl35, Man2b2, Tspan4, Dsc2, Rpf2, Cfp, Ccdc32, Rbm28, Qdpr, Alg8, Sdhc, Rcn1, Slc39a11, Fuom, Gtf2f1, C1qc, Card9, Cnpy3,
Tuba1a, Hamp2, Mcm5, Ppp2cb, Spryd4, Tor4a, Cast, Atp6v1f, Rap2b, Rbmxl1, Ufc1, Pepd, Cpne8, Slc2a9, Hs3st2, Ell2, Rtl6, Rasgrp3, Dnm1l, Pax8, Nr1h3, Il6, Sh3rf1, Adora3, Piwil2,
Etf1, Slc35c1, Ncbp2, Pnpt1, Pi4k2b, Rundc1, Micos13, Srpk2, Fah, Fuca2, Tmem144, Dnaaf5, Hsp90aa1, Bccip, Mfsd12, Eif2b3, Lacc1, Casd1, Nog, Tmem268, Sgpl1, Cd84, Slbp, Cul5, Slc18b1,
Mipep, Sppl2a, Plxnc1, Slc25a13, B4gat1, Hebp1, Calr, Cers2, Ly96, Spire1, Pold3, Rab5c, Btbd1, Ipo4, Tmem126a, Naga, Zdhhc24, Phc3, Hmox1, Dok3, Pbp2, Macroh2a1, Gosr2, Setdb2, Mtrex,
Actr8, Rb1, Hyou1, Apoc1, Psmg1, Acox1, Wtap, Afg1l, Fam174a, Rab2a, Riox1, Uqcrc2, Vps35, Crlf3, Ireb2, Zbtb3, Ppid, Itpa, Mfsd1, Plpp3, Spib, Coq2, Exosc3, Pdxdc1, Ccl2,
Cgas, Eif2ak2, Slc29a3, Uvrag, Lsp1, Dhrs4, Smarcb1, Thoc6, Rassf4, Mrpl24, Atp2a2, Cox7b, Tlnrd1, Samtor, Nsdhl, Sar1b, Sh3glb1, Drap1, Smpdl3a, Slc33a1, Plk4, Commd8, Stx7, Idh2, Sidt2,
Deptor, Dld, Ifih1, Banf1, Card6, Lst1, Ctdnep1, Arpin, Kif1c, Qtrt2, Rbmx, Mcoln1, Ppp2r3c, Elovl1, Ccl3, Icam1, Mccc2, Tubb4b, Snrpd1, Itfg1, Hesx1, Ptpa, Lrp8, Tpm4, Ints2,
Marco, Defa31, Lactb, Rbm3, Fez2, Ybx1, Parvg, Mthfd2, Tnfrsf21, Pgrmc1, Ggct, Cnep1r1, Ndufb5, Ap3s1, Rit1, Gemin6, Adck1, Ube2k, Fech, Atf5, AW551984, Mdm4, Rbp7, Ccnyl1, Fam91a1,
Lxn, Cd163, Canx, Rp2, Me2, Lzic, Srfbp1, Ilf3, Sulf2, Dipk2a, Sucla2, Etnk1, Tfrc, Tm2d1, Cdv3, Fkbp1a, Dpp9, Slc30a1, Fut4, Slc25a24, Plcg2, Plekhb2, Nras, Dnajc11, Mlec,
Rrp12, Sipa1l2, Pfkfb3, Calm2, Slc49a4, Tsc22d2, Med8, Ppp2r5d, Slc9a9, Slc25a26, Mrps7, Glul, Zeb2, Ifi35, Cobll1, Slc25a40, Nrros, Mrpl12, Hpse, Pus7, Parpbp, Nnt, Snx22, Cd302, Alyreffm7,
Hsph1, Nupr1, Mob1b, Lsm12, Gbe1, Adi1, Lap3, Snrpc, Ptgds, Kdelr2, Alg11, Abcb10, Atp6v0c, Ufm1, Cenpp, Adam9, Steap3, Gpn1, Coq7, Cct3, Iqck, Pes1, Abi1, Cntnap2, Pcbd1,
Gpr84, Kif5b, Nomo1, Plod3, Tasor, Slc2a8, Ago3, Atf6, Ahsa1, Igsf6, Rps21, Cpne1, Tmem158, Nup37, Pde12, Snap23, Idh1, Timm21, Rab28, Rtca, Hnmt, Rbm18, Bmyc, Atp1b3, Slc1a3,
Spcs2, Gpr34, Opn3, Mras, Map4, Ddt, Cacybp, Slc25a20, Rarres1, Trpv2, Dok2, Apool, Bmp2k, Arhgef10l, Strap, Tmx2, Lactb2, Phactr1, Stip1, Coprs, Bri3, Chmp2b, Pmfbp1, Ap5s1, Cep135,
Os9, Mrps35, Myo1e, Tgif1, Mcm4, Plekhf2, Atg7, Bank1, Oas2, Vps29, Pbdc1, Rtp4, Mrc1, Prkag2, Mrpl54, Rap2a, Bloc1s6, Swap70, Fbn2, Gpatch4, Nfkbib, Ifit3, Rrs1, Arpc3, Fgd6,
Nrp1, Dera, Btk, Tmem192, Susd1, Dysf, Slc7a8, Dhx37, Cmpk2, Ap1b1, Ap3b1, Armcx1, Ctsz, Rad51ap1, Tagln2, Dhrsx, Prxl2c, Slco2b1, Heatr3, Ppdpf, Pdp1, Enc1, Frmd3, Cyp20a1, Pgls,
Morc3, Epc1, Dck, Tmed7, Exosc6, L3hypdh, Dock7, Fbxo28, Man2b1, Mrs2, Csnk1a1, Rab3il1, Blzf1, Crtap, Dnajb11, Dcun1d5, Dcun1d1, Snrpf, Scarb1, Commd10, Esf1, Crebbp, Fbxo6, Bid, Tcirg1,
Gart, Nhlrc2, Tent2, Rnh1, Usf2, Gask1b, Mphosph6, Xpo1, Txndc15, Ccr1, Mrpl30, Hnrnpa3, Hcfc1, Tnfsf13, Tspan3, Erich1, Txndc17, Sntb1, Cmklr1, Osbpl10, Vti1b, Slc38a7, Slc1a5, Nlrc4, Tm4sf19,
Mpdu1, Spcs3, Pdia6, Tmem26, Rsbn1l, Rab1a, Siglecl2, Pggt1b, Trim37, Pccb, Rhoq, Med27, Pomp, Clasp2, Acot7, Mydgf, Armc6, Rpe, Slc15a3, Anapc13, Alg10, Cxcl12, Dis3l, Frmd4a, Nans,
Sod2, Vamp3, Psma1, Mtmr12, Zfx, Gtf2h3, Psmd14, Snx8, Nipsnap3b, Atp2c1, Comt, Mrpl9, Cfap46, Gimap8, Pdhx, Nipsnap2, Prdx3, Psmb5, Ddx60, Myo7a, Por, Dtx3l, Gnb4, Sptlc1, Gtf2f2,
Ffar2, Flvcr2, Eaf2, Mmp19, Tnpo1, Rmdn1, Spag7, Zfyve16, Jchain, Snx20, Baalc, Atp6v1h, Phkb, Slc36a1, Colgalt1, Nop16, Itga4, Apobr, Map3k20, Golim4, Spast, Armc10, Nmi, Son, Urb2,
Mlkl, Pak1ip1, Zmynd11, Pdpk1, Mrpl32, Gpr137b, Gtf3c6, Lypla1, Tmed2, Stk3, Bckdha, Alg5, Myo5a, Tor3a, Dhx15, Vasp, Vps26a, Cyb5r4, Odc1, Uggt1, Ipo7, Syncrip, Cd3e, Ruvbl2, Pkd2l1,
Lrfn4, Itfg2, Yif1b, Dnajc3, Rfc2, Rab38, Rpn1, Guf1, Kcnj5, Alg1, Ptrhd1, Mrps28, Pudp, Cetn2, Tubb6, Lgals9, Ttc27, Kcnma1, Mad2l1, Lancl2, Abhd12, Dip2b, Cnih1, Ctnnb1, Mdfic,
Acot10, Nbn, Arhgap25, Ctsk, Atp6v0a2, Resf1, Clta, Calm3, Havcr2, Ecd, Serpinb8, Sqstm1, Mgst2, Wdr12, Rnft1, Hacd2, Mpp1, Amd1, Bpnt2, Rhno1, Tango2, Smc2, Ccdc34, Alg14, Sbno1,
Tpcn2, Dpp3, Cpeb4, Taf1b, Larp7-ps, Tuba1b, Gar1, Hdgf, Dop1b, Snx4, Cmtr2, Ddx10, Sdcbp, Lilra5, Nampt, Slc6a6, Kcnk13, Etfa, Dazap2, Dusp1, Actr2, Sh2b3, Jkamp, Mrpl50, Mrto4,
Fos, Tmem87b, Kmo, Dyrk1b, Dnajb12, Ndufa9, Chmp5, Samhd1, Abce1, Atl3, Colec12, Asah1, Slc35b1, Egr1, Adprh, Arl6ip1, Apol6, Polr2d, Hint3, Ak2, Mctp1, Nln, Aco2, M6pr, Ebna1bp2,
Slk, Stab1, Pir, Spats2l, Rnf135, Uhmk1, Mtm1, Opa3, Tnfrsf17, Sub1, Pmf1, Mapk1, Prcc, Alg13, Erlin2, Epas1, Gnaq, Lair1, Plod1, Lep, Cxcl3, Vps35l, Fmnl2, Parvb, Poglut3,
Tm6sf1, Slc38a6, Utp18, Myof, Rab10, Rgs19, Ndc1, C1qbp, Thrap3, Sec23ip, Prxl2a, Tmed10, Topbp1, Gtf2e1, Adap1, Mrpl15, Napa, Vbp1, Gca, Relb, Gdi2

Study: GSE30933
